# CPC012 A549 6H-st056792-10.0

Organism: Homo sapiens
Source: Enrichr library LINCS L1000 Chem Pert
Set type: genes differentially expressed after treatment with a drug or compound
Resource: https://clue.io/

Up-regulated or higher (63):
- EOLA1 (endothelium and lymphocyte associated ASCH domain 1)
- DDB2 (damage specific DNA binding protein 2)
- GINS3 (GINS complex subunit 3)
- STIMATE (STIM activating enhancer)
- WASHC3 (WASH complex subunit 3)
- XPNPEP1 (X-prolyl aminopeptidase 1)
- CNTN1 (contactin 1)
- PTGES (prostaglandin E synthase)
- PLVAP (plasmalemma vesicle associated protein)
- PTK2B (protein tyrosine kinase 2 beta)
- C5 (complement C5)
- SERPINB3 (serpin family B member 3)
- ASMTL (acetylserotonin O-methyltransferase like)
- GPX3 (glutathione peroxidase 3)
- CACYBP (calcyclin binding protein)
- ARHGDIA (Rho GDP dissociation inhibitor alpha)
- BUB1 (BUB1 mitotic checkpoint serine/threonine kinase)
- IFT122 (intraflagellar transport 122)
- CD80 (CD80 molecule)
- CLEC16A (C-type lectin domain containing 16A)
- SLC30A10 (solute carrier family 30 member 10)
- ERBB3 (erb-b2 receptor tyrosine kinase 3)
- SRPK3 (SRSF protein kinase 3)
- PLXNB1 (plexin B1)
- RIMS2 (regulating synaptic membrane exocytosis 2)
- SLC35E2A (solute carrier family 35 member E2A (pseudogene))
- FOXN1 (forkhead box N1)
- PSMB10 (proteasome 20S subunit beta 10)
- PHGDH (phosphoglycerate dehydrogenase)
- OLFML2B (olfactomedin like 2B)
- SPPL2B (signal peptide peptidase like 2B)
- MELK (maternal embryonic leucine zipper kinase)
- KCNK10 (potassium two pore domain channel subfamily K member 10)
- MVB12B (multivesicular body subunit 12B)
- HSPH1 (heat shock protein family H (Hsp110) member 1)
- MOG (myelin oligodendrocyte glycoprotein)
- AAGAB (alpha and gamma adaptin binding protein)
- ACBD3 (acyl-CoA binding domain containing 3)
- ADH5 (alcohol dehydrogenase 5 (class III), chi polypeptide)
- SLC22A1 (solute carrier family 22 member 1)
- ZNF586 (zinc finger protein 586)
- STXBP1 (syntaxin binding protein 1)
- DCAF8 (DDB1 and CUL4 associated factor 8)
- SMG7-AS1 (SMG7 antisense RNA 1)
- DTL (denticleless E3 ubiquitin protein ligase adapter)
- GPER1 (G protein-coupled estrogen receptor 1)
- ETV2 (ETS variant transcription factor 2)
- RNASEH2A (ribonuclease H2 subunit A)
- HIGD1B (HIG1 hypoxia inducible domain family member 1B)
- CRYZ (crystallin zeta)
- NPY (neuropeptide Y)
- ANKRA2 (ankyrin repeat family A member 2)
- PRY (PTPN13 like Y-linked)
- CAPRIN1 (cell cycle associated protein 1)
- SLC38A6 (solute carrier family 38 member 6)
- ELK1 (ETS transcription factor ELK1)
- IGHM (immunoglobulin heavy constant mu)
- POP5 (POP5 ribonuclease P/MRP subunit)
- CCL25 (C-C motif chemokine ligand 25)
- TCERG1 (transcription elongation regulator 1)
- SOD2 (superoxide dismutase 2)
- GULP1 (GULP PTB domain containing engulfment adaptor 1)
- PODXL (podocalyxin like)

Down-regulated or lower (55):
- ABHD2 (abhydrolase domain containing 2, acylglycerol lipase)
- ABHD6 (abhydrolase domain containing 6, acylglycerol lipase)
- AGPAT4 (1-acylglycerol-3-phosphate O-acyltransferase 4)
- AKTIP (AKT interacting protein)
- ALPL (alkaline phosphatase, biomineralization associated)
- ARIH1 (ariadne RBR E3 ubiquitin protein ligase 1)
- ASPH (aspartate beta-hydroxylase)
- ATP5MJ (ATP synthase membrane subunit j)
- B3GALT1 (beta-1,3-galactosyltransferase 1)
- BMAL1 (basic helix-loop-helix ARNT like 1)
- C6orf62 (chromosome 6 open reading frame 62)
- CCDC33 (coiled-coil domain containing 33)
- CCDC40 (coiled-coil domain 40 molecular ruler complex subunit)
- CDC42BPA (CDC42 binding protein kinase alpha)
- CHN2 (chimerin 2)
- COMT (catechol-O-methyltransferase)
- COPS8 (COP9 signalosome subunit 8)
- DNASE1L1 (deoxyribonuclease 1 like 1)
- DPP6 (dipeptidyl peptidase like 6)
- EHD1 (EH domain containing 1)
- ELAVL1 (ELAV like RNA binding protein 1)
- ENDOU (endonuclease, poly(U) specific)
- GPC4 (glypican 4)
- H2AC6 (H2A clustered histone 6)
- HFE (homeostatic iron regulator)
- HLA-DRA (major histocompatibility complex, class II, DR alpha)
- HSPG2 (heparan sulfate proteoglycan 2)
- IARS2 (isoleucyl-tRNA synthetase 2, mitochondrial)
- IGSF3 (immunoglobulin superfamily member 3)
- IL16 (interleukin 16)
- IL27RA (interleukin 27 receptor subunit alpha)
- IQCH (IQ motif containing H)
- ITGB5 (integrin subunit beta 5)
- ITGB6 (integrin subunit beta 6)
- KLK13 (kallikrein related peptidase 13)
- LINC00472 (long independently transcribed non-coding RNA 472)
- LPCAT4 (lysophosphatidylcholine acyltransferase 4)
- LYRM1 (LYR motif containing 1)
- MFNG (MFNG O-fucosylpeptide 3-beta-N-acetylglucosaminyltransferase)
- NPR2 (natriuretic peptide receptor 2)
- NRTN (neurturin)
- NUMA1 (nuclear mitotic apparatus protein 1)
- OPLAH (5-oxoprolinase, ATP-hydrolysing)
- PHC1 (polyhomeotic homolog 1)
- PLEKHH3 (pleckstrin homology, MyTH4 and FERM domain containing H3)
- PPP1R15A (protein phosphatase 1 regulatory subunit 15A)
- PRKCI (protein kinase C iota)
- RRN3 (RNA polymerase I transcription factor RRN3)
- TEAD3 (TEA domain transcription factor 3)
- TMEM8B (transmembrane protein 8B)
- TNIP1 (TNFAIP3 interacting protein 1)
- WNT7A (Wnt family member 7A)
- WSB2 (WD repeat and SOCS box containing 2)
- XBP1 (X-box binding protein 1)
- ZNF232 (zinc finger protein 232)
